# Idarubicin (hydrochloride)_SW480

Organism: Homo sapiens
Source: Harmonizome dataset Tahoe Therapeutics Tahoe 100M Perturbation Atlas
Set type: drug perturbation
Association: gene-drug perturbation associations by differential expression of gene following drug perturbation
Measurement: gene expression by RNA-seq

Idarubicin (hydrochloride) perturbation in SW480 cell line (Tahoe Therapeutics)

Increased expression (100):
RPS6, RPS12, RPS2, AKAP12, HSPA8, EZR, FTH1, HSP90AA1, TPM3, HSP90AB1, TUBA1B, IPO7, POLR2A, FRMD5, NFAT5, MKI67, ATP1B3, RABGEF1, IGF2, SET, APLP2, EIF4G1, PPP1R15A, ARL6IP1, RPL4,
PA2G4, EEF1A1, RTN4, KTN1, EIF5B, WNK1, TPI1, TAX1BP1, HADHA, TIMP2, DNAJC5, NQO1, STMN1, EIF3A, SYNE2, SRRM2, B2M, BACE2, PCBP2, WBP11, LOC102724023, DDX24, ZFP36L1, GNAS, MACF1,
SMC1A, NFE2L1, HMGN2, YBX3, SOX9, PRPF40A, CALM2, ITGA6, SSH2, BCLAF1, GOLGA4, SYAP1, SMARCC1, KDM2A, HLA-E, CAPN2, PRRC2B, PRDX1, MSN, EMP1, SPTY2D1, PABPC1, PDIA3, GOLGB1, RABEP1,
FAM111B, KIF5B, NOP56, ANO1, PITPNC1, PNN, SAMD4A, DSPP, TMA7, HLA-B, DCBLD2, ZEB1, CYCS, CD9, EPB41L2, TLN1, DCAF7, HSPA4, CD44, BMPR2, BRCA1, OGFOD1, DSTN, RBBP6, ZC3HAV1

Decreased expression (100):
NKD1, ROBO2, TMSB10, INTS6, GAPDH, HNRNPA2B1, PGK1, RPL35A, SYT1, ROBO1, RPS24, ACTG1, KRT8, ACTN4, ITPR2, KRT18, ATXN1, RPLP1, SEMA3A, RPL23, PDE4D, LDHA, MAML2, CD46, RPL11,
CDKAL1, OXR1, ZBTB20, CDH13, SLC2A3, ETNK1, FYN, WDFY2, PERP, GRIK5, MORF4L2, HNRNPH1, RPL19, IARS1, RPLP0, TNS3, CEMIP2, RPL32, TMEM123, NUDT4, RPS23, ENO1, ASPM, RPL31, SNTB1,
PROX1, RPL27A, ASNS, RPS21, TFRC, RPLP2, TAS2R14, ANKRD10, THOC2, RUNX1, CCND1, DDX17, PPFIBP1, MT2A, HDAC4, RPL34, TRMT11, USP9X, GARS1, POTEF, HNRNPD, NAV2, VDAC1, MYL12B, HSP90B1,
MED21, RPL7, PTPRN2, MON2, RPS5, PHF14, LOC112694756, PHLDA1, MBD5, PCLO, AP3B1, ARHGEF12, SECISBP2, RNF43, RBMX, ITGB1, ADGRL2, LUC7L3, N4BP2L2, SLC25A5, BIRC6, ZMYM2, RERE, EIF2S2, RCC1
